Organism: Homo sapiens
Source: Harmonizome dataset LINCS L1000 CMAP Signatures of Differentially Expressed Genes for Small Molecules
Set type: small molecule perturbation
Association: gene-small molecule associations by differential expression of gene following small molecule perturbation
Measurement: gene expression by L1000 assay

Increased expression (78):
1060P11.3 AMDHD2 ASS1 ATP6AP1 CDKN1A CHI3L1 COXFA4L2 CPE CRABP1 CRISP3 CTSA CTTN CUTA DDAH1 DDX17 DSG3 DUSP6 EDN3 EPAS1 FOSL1 GAB2 GADD45A GAS6 GBA1LP GREM1
GRN GSDME GSN GTPBP2 H2BC12 H2BC12L H2BC21 H3C10 HMOX1 HPCAL1 IDO1 IER5 INPP1 KRT14 LAMP1 LCK MAFF MAGEA3 MAGEA6 MMP3 NAV2 NEAT1 NEBL NMRK1 NPC1
NUPR1 PAM PHLDA1 PLCB4 PLD3 PLPP3 PRAF2 PRUNE2 PTX3 RNF187 RRAGD SEC14L1 SERPINB5 SFN SLC7A1 STAB1 STC2 STXBP1 TFE3 TMEFF1 TPD52 TPP1 VAMP1 VEGFA WARS1
WDTC1 XYLT1 ZNF91

Decreased expression (161):
KRT19 ANXA3 NR2F2 NCAPG2 ACAT2 MSH6 BUB1 GAS1 GTSE1 LMNB1 MYRF MCM3 BST2 MARCKSL1 OAT PDE4B ALDH3A1 RNASE4 ARHGDIB MKI67 CPS1 CKB PGM1 TOP2A ARHGAP29
HJURP DHCR24 NFIB SPTSSA ALDH1A1 CDK1 SPC25 EAPP CLU INSIG1 H2AX CDCA4 BZW1 DNAJC9 FEN1 CFH CYB5A HAT1 BCLAF1 CD58 MCM5 CP GINS1 PBK ATAD2
CCNA2 HMGB3 CDC45 NAT1 CCND3 C1QTNF3 CEP55 PON2 TACC3 TMPO NEDD9 KDM5D UPK1B DCXR HMMR CALD1 TRA2B H4C3 GJA1 CRYZ LAMB1 SRSF3 FBXO21 FLRT3 KIF20A
CXCL14 EFEMP1 SIVA1 CFLAR ACADM TCIM EIF1AY POLE2 C7 ST3GAL5 CD24 IFI16 TNFSF10 SRSF7 NNMT GSTA4 DCK IL6ST CYCS PFKFB3 NRIP1 RBPMS CRIP1 TGFBR2 MELK
BICC1 LSM3 NPY RPL39L SPON1 PLSCR4 IGSF3 UBR7 RFC3 DLGAP5 KRT7 C3 CCL2 CENPU PIMREG TSPAN6 CDC25A PRSS23 NUSAP1 WFDC2 TPD52L1 IGFBP4 SRSF2 GLRX DAPK1
NPY1R HOXC6 TMEM97 ASRGL1 VRK1 SFPQ JPT1 PRKAR2B GINS2 RPS4Y1 CDC42EP4 PROM1 RRM2 AURKB RBM3 MYH10 RRM1 THBS1 SELENOT DTL CDH6 PLK1 MRPL12 PEG10 BIRC5
MMD SERPINB9 DDX3Y CENPA MAD2L1 CFI LOC100505650 TMEM14A RGS2 CILP ARPP19

Gene list: BRD-A76490030_2-[(chloroacetyl)(3,4-dimethylphenyl)amino]-N-cyclohexyl-2-pyridin-3-ylacetamide_A549_24.0_h_10.0_um
